# thiamphenicol

Organism: Homo sapiens
Source: Harmonizome dataset LINCS L1000 CMAP Chemical Perturbation Consensus Signatures
Set type: small molecule perturbation
Association: gene-small molecule associations by differential expression of gene following small molecule perturbation
Measurement: gene expression by L1000 assay

Increased expression (6):
KLHDC2, CSRP1, SCRG1, TOMM34, NFATC3, FOXC2

Decreased expression (12):
- SLC5A6 (solute carrier family 5 member 6)
- RBKS (ribokinase)
- PREB (prolactin regulatory element binding)
- TRAPPC14 (trafficking protein particle complex subunit 14)
- CHST4 (carbohydrate sulfotransferase 4)
- NMU (neuromedin U)
- SLC13A3 (solute carrier family 13 member 3)
- RARRES1 (retinoic acid receptor responder 1)
- PPM1G (protein phosphatase, Mg2+/Mn2+ dependent 1G)
- UBASH3A (ubiquitin associated and SH3 domain containing A)
- RPP38 (ribonuclease P/MRP subunit p38)
- MTPAP (mitochondrial poly(A) polymerase)
